Organism: Homo sapiens
Source: Harmonizome dataset CM4AI KOLF21J CRISPRi Gene Perturbation Atlas
Set type: gene perturbation
Association: gene-gene perturbation associations by differential expression of gene A following perturbation of gene B
Measurement: gene expression by RNA-seq

Increased expression (223):
DDC SERTM1 ABCG4 SHOX2 UBE2U RIBC1 PCDHB13 TAS1R1 FBXO4 SIM2 TM4SF20 PIK3R6 CASP4 CXCR6 FAM90A26 SDR9C7 TTLL13 ABCG8 CPLX3 POSTN OR8A1 GDNF CIITA RPE65 ASB17
SOX17 DSG3 CTAG2 ADTRP DSG4 TMEM217 EMCN PCDHGA12 SCIN METTL21C SPDEF ANKRD30A IRX5 LOXL4 PNLDC1 RTP3 OR51L1 TTLL8 CX3CR1 SPINK14 IL2RB SP9 CSNK2A3 SPACA5 OR14A2
IGFL2 LOC122526780 VGLL2 ABCC12 ZNF729 CYLC2 MIOX GPR37L1 ZNF705D CLEC6A CD300LF PRRT1B EZHIP GLYATL1B CLEC20A SEPTIN12 CFAP206 CGB3 MSANTD5 ANGPTL8 GDF6 MFRP GTSF1 TAS2R5 MS4A6E
NDRG1 TUBA4B SIX2 FGF21 SLC6A2 CTRC FPR1 SLFN14 C1QL2 TFEC C10orf67 CATSPER3 CD79A TRIM60 RHOXF2 CAPN14 SERPINA11 BRDT PRSS56 PPP1R14C KLK11 CD177 ZNF385C KLK12 FZD1
CATIP PTGDR A3GALT2 CLEC9A PNLIP STMND1 IL40 OR1B1 ZNF479 LCNL1 AQP7 ADAMDEC1 TAS2R50 WFDC6 NPBWR1 ODF1 APBB1IP NGB SERPINA6 VWA3B GNG8 RORC GPR61 TMPPE ABCA10
ZNF831 TRPM8 RTN4RL1 ANKRD2 CIB4 FCER1G ATP6V0D2 CCNO VMO1 PADI2 GOLGA8J RP1 OR52N5 FOXG1 CCDC78 ZNF703 LGALS12 NUTM2A C1orf105 SLC7A4 MSMP ERVV-2 SERPINB7 MT1A HHIPL2
REG1A RNF224 PLA2G2C STK38 GPATCH2 GPR34 ADAM33 SEMA4D TFAP2C HDIP1 DEPDC7 HDDC3 WFDC1 CNOT2 PROM1 TIAL1 PRCP GPR158 SEL1L2 FAM43B ASB2 FOXP2 TNN LYST FGF20
CRIP1 ABCC9 TIGD3 SCRT2 ARHGEF3 LRFN1 TCTA OSMR PLEKHM3 SEL1L PDIA6 TBC1D26 GYPE UBQLN2 RAB12 KANSL2 VEGFC SLITRK5 LSM5 MCC CAMK2N2 MRPL12 EVC2 MPC1 GCC1
H6PD ZNF518A NOXRED1 HLA-DPA1 SLF1 REV1 SEC11A PDK1 NOP53 C22orf39 RPS16 MRPL28 PPIL1 TNFRSF10B ZMAT2 BRPF1 RMP24 CEPT1 ACADM DIS3L ZNF34 TRPV4 KLHL27

Decreased expression (119):
CLCF1, CDK20, CA1, MMP28, WDR5B, RASL11A, MYO18B, CNTN5, GRM2, ZNF70, FLACC1, CMKLR2, CFAP90, ATXN7L2, SLC34A2, FXYD3, FXYD2, WNK4, IRX4, KIF12, TNMD, PARP15, POTEI, IRF2-DT, ITIH2,
MYOCOS, APOBEC3H, VCX3A, C7orf57, PDE1A, SRL, RNF213, SPINK13, VCX, SP6, SLC30A10, P2RX7, PCDH12, SMIM22, SLC22A24, EFCC1, DCAF12L2, MYF6, SPEF1, TTBK1, CXCR5, ADAM7, STX3, MSR1, HSBP1L1,
SLC16A11, EEA1, ERV3-1, PDGFA, RSPH9, SEMG1, PLCXD2, NT5DC2, NPIPB5, PAQR5, HNRNPM, MECR, RNASE1, ARL8A, AVEN, KLF9, CCT7, PSTPIP1, ZNF285, LOC124902694, AOC3, NAT10, ERAP1, MYLK, MCM9,
FBXW4, ANTXR2, CLDN18, BDNF, CAMK1G, PLD6, RASA2, AP5S1, TMEM88, ADGRG3, USF3, TM7SF2, LRMDA, BAIAP2L1, MAGOH, PPP1R1C, ZFAT, CCNA2, TSPO, ZNF382, ITGA9, SLC25A18, NEURL1B, PDGFC, KANSL1L,
KCTD9, POP4, USP53, ZNF443, PRR19, NOC2L, NBDY, SLC66A3, ZNF416, EMC10, ELN, ACKR4, BCHE, PPP1R3B, TMEM108, TIA1, TPBG, ANAPC10, TCF7L2

Gene list: DPYSL4
dihydropyrimidinase-like 4.  (NCBI Entrez Gene Database, 10570)
